Markers Of Subiculum In Hippocampal Formation PMID22996553
Mus musculus, Enrichr library HDSigDB Mouse 2021

Study: PMID:22996553
Set type: gene signatures collected for Huntington's disease research
Resource: https://www.hdinhd.org/

Genes (105):
Nxph2, Mbp, Asgr1, Cdt1, Chodl, Grm8, Krt19, Khdrbs2, Fut1, Fmn1, Wnt7b, Gprin2, Pcdh11x, Guca1b, Slc17a6, Adamtsl3, Cdh7, Cntn5, Lrp2, Wfdc2, Cd6, Ntsr1, Adtrp, Uts2, Igfbp6,
Dok7, Fabp6, Crym, Trmt9b, Cpxm2, Cd52, Rprm, Ptger3, Eppk1, Ndst4, Nefl, Skap1, Crybb1, Ism1, Grb14, Hs3st2, Pcp4, Cplx1, Col12a1, Pcsk1, Myo1e, Klhl13, Vgll3, Madcam1, Tshz3,
Tox, Oca2, Dpy19l1, Rgs4, Cyp26a1, Esrrg, Hs3st5, Hapln4, Stat4, Vwc2l, Fxyd6, Gfra1, Nrsn1, B3glct, Mobp, Fer1l4, Stac, Rab3b, Kcnh5, Sema3d, Vsnl1, Ipcef1, Satb2, Sorcs1, Ccn3,
Gal3st1, Cryge, Vav1, Mlip, Bmper, Bhlhe40, Opn3, Sptssb, Frmpd2, Ppef1, Galntl5, Satb1, Etv1, Cntn4, Ntng1, Stmn1, Tespa1, Fras1, Col24a1, Rit2, Pkd2l1, Kcnj16, Amigo2, Akap12, Fn1,
Styk1, Dcbld1, Bdkrb1, Astn2, Nudt10
